Organism: Homo sapiens
Source: Enrichr library LINCS L1000 Chem Pert
Set type: genes differentially expressed after treatment with a drug or compound
Resource: https://clue.io/

Up-regulated or higher (30):
- GGH (gamma-glutamyl hydrolase)
- SLC12A2 (solute carrier family 12 member 2)
- CHI3L1 (chitinase 3 like 1)
- MT1M (metallothionein 1M)
- VCAM1 (vascular cell adhesion molecule 1)
- CA2 (carbonic anhydrase 2)
- CCL20 (C-C motif chemokine ligand 20)
- DSP (desmoplakin)
- SERPINA1 (serpin family A member 1)
- SLC38A1 (solute carrier family 38 member 1)
- ITGAV (integrin subunit alpha V)
- MT1X (metallothionein 1X)
- PAPSS2 (3'-phosphoadenosine 5'-phosphosulfate synthase 2)
- NRIP1 (nuclear receptor interacting protein 1)
- MT1E (metallothionein 1E)
- SGCB (sarcoglycan beta)
- SELENOP (selenoprotein P)
- MYO6 (myosin VI)
- MXI1 (MAX interactor 1, dimerization protein)
- STEAP1 (STEAP family member 1)
- JCHAIN (joining chain of multimeric IgA and IgM)
- IGL (immunoglobulin lambda locus)
- ANK3 (ankyrin 3)
- MT1F (metallothionein 1F)
- IGHM (immunoglobulin heavy constant mu)
- KLHL21 (kelch like family member 21)
- DLK1 (delta like non-canonical Notch ligand 1)
- RETREG1 (reticulophagy regulator 1)
- CDKN2A (cyclin dependent kinase inhibitor 2A)
- AMFR (autocrine motility factor receptor)

Down-regulated or lower (36):
- OSR2 (odd-skipped related transciption factor 2)
- VWF (von Willebrand factor)
- DDIT4 (DNA damage inducible transcript 4)
- LAMB1 (laminin subunit beta 1)
- AGR2 (anterior gradient 2, protein disulphide isomerase family member)
- ALDH1A1 (aldehyde dehydrogenase 1 family member A1)
- EPB41L3 (erythrocyte membrane protein band 4.1 like 3)
- NRN1 (neuritin 1)
- BASP1 (brain abundant membrane attached signal protein 1)
- SNAP25 (synaptosome associated protein 25)
- EIF4G1 (eukaryotic translation initiation factor 4 gamma 1)
- HADHA (hydroxyacyl-CoA dehydrogenase trifunctional multienzyme complex subunit alpha)
- DKK1 (dickkopf Wnt signaling pathway inhibitor 1)
- HILPDA (hypoxia inducible lipid droplet associated)
- HMGCS1 (3-hydroxy-3-methylglutaryl-CoA synthase 1)
- DHCR7 (7-dehydrocholesterol reductase)
- SERPINB2 (serpin family B member 2)
- ALDH1A2 (aldehyde dehydrogenase 1 family member A2)
- CCND2 (cyclin D2)
- E2F2 (E2F transcription factor 2)
- S100P (S100 calcium binding protein P)
- GPRC5A (G protein-coupled receptor class C group 5 member A)
- CDC25A (cell division cycle 25A)
- MSMB (microseminoprotein beta)
- DACH1 (dachshund family transcription factor 1)
- MAT2A (methionine adenosyltransferase 2A)
- CHGB (chromogranin B)
- RRS1 (regulator of ribosome synthesis 1)
- TKT (transketolase)
- ATF5 (activating transcription factor 5)
- FBLN5 (fibulin 5)
- COL4A2 (collagen type IV alpha 2 chain)
- TRIP6 (thyroid hormone receptor interactor 6)
- MYH10 (myosin heavy chain 10)
- MLLT11 (MLLT11 transcription factor 7 cofactor)
- PDLIM2 (PDZ and LIM domain 2)

Gene list: LJP006 LNCAP 3H-GSK-2126458-0.37
